Set: CPC006 HT29 24H-mk-0591-80.0
Species: Homo sapiens
Database: Enrichr library LINCS L1000 Chem Pert
Set type: genes differentially expressed after treatment with a drug or compound
Resource: https://clue.io/

Up-regulated or higher (108):
ACSBG1, ACTG1, ADCY2, ADD3, ADH5, ADRA2A, ADRA2B, AKR1C2, ALOX5AP, AMDHD2, AMIGO2, ANKRD12, APEH, APOBEC3G, ARID5A, ARL2BP, ASRGL1, ATRAID, ATXN10, B3GALT1, BAG4, BAHCC1, BCL10, BTF3P11, BTNL2,
BUB1, C2CD5, CABP5, CAPRIN1, CAT, CBLL1, CCKAR, CCL25, CCR9, CD81, CDC14A, CDH3, CDHR1, CENPI, CEP76, CEP97, CLN3, CLN5, COL8A2, CPA4, CPD, CPED1, CRBN, CYP2W1, DCAF10,
DENND1C, DLEC1, DNAH9, DNAJC4, DNMT3L, DOCK6, DRD2, DYNC2LI1, EDEM3, EMX1, EP300, EPOR, ERLIN1, FAM149B1, FBXO9, FDFT1, FOXRED2, GDI2, GJB3, GRID2, GYS1, HEY1, ICAM3, IL27RA, JUN,
KBTBD2, KIF18B, LIMK1, MAIP1, MNAT1, MVB12B, NOC2L, NR0B1, NR0B2, OR2B2, PCDH7, PKP3, PLCE1, PMM2, POLD4, PRDX6, PTK2B, PTPRJ, RAC2, RBM15B, REX1BD, RPAP1, RRP8, SLC27A3, SMC1A,
SNCA, STX1A, SYNGR3, TBC1D1, TCERG1, TRIM13, UTP25, WWC2

Down-regulated or lower (22):
- AURKA (aurora kinase A)
- CAND1 (cullin associated and neddylation dissociated 1)
- ITGB4 (integrin subunit beta 4)
- PTMA (prothymosin alpha)
- CD164 (CD164 molecule)
- LHCGR (luteinizing hormone/choriogonadotropin receptor)
- LHX1 (LIM homeobox 1)
- CLEC1B (C-type lectin domain family 1 member B)
- BBS7 (Bardet-Biedl syndrome 7)
- CNNM3 (cyclin and CBS domain divalent metal cation transport mediator 3)
- NUBP2 (NUBP iron-sulfur cluster assembly factor 2, cytosolic)
- CLCNKB (chloride voltage-gated channel Kb)
- ADAMTS7 (ADAM metallopeptidase with thrombospondin type 1 motif 7)
- POLG2 (DNA polymerase gamma 2, accessory subunit)
- NUP133 (nucleoporin 133)
- PLCB3 (phospholipase C beta 3)
- CCNH (cyclin H)
- APLNR (apelin receptor)
- NR4A2 (nuclear receptor subfamily 4 group A member 2)
- ALDOA (aldolase, fructose-bisphosphate A)
- MOCS2 (molybdenum cofactor synthesis 2)
- APOOL (apolipoprotein O like)
